Organism: Homo sapiens
Source: Harmonizome dataset CMAP Signatures of Differentially Expressed Genes for Small Molecules
Set type: small molecule perturbation
Association: gene-small molecule associations by differential expression of gene following small molecule perturbation
Measurement: gene expression by microarray

Increased expression (99):
- PRUNE2 (prune homolog 2 with BCH domain)
- DNASE1 (deoxyribonuclease 1)
- ERP44 (endoplasmic reticulum protein 44)
- NRF1 (nuclear respiratory factor 1)
- CHRNA2 (cholinergic receptor nicotinic alpha 2 subunit)
- PAX2 (paired box 2)
- CHAT (choline O-acetyltransferase)
- TADA3 (transcriptional adaptor 3)
- PDLIM3 (PDZ and LIM domain 3)
- RPAP1 (RNA polymerase II associated protein 1)
- TREX1 (three prime repair exonuclease 1)
- ADAM8 (ADAM metallopeptidase domain 8)
- FGF22 (fibroblast growth factor 22)
- SLC34A1 (solute carrier family 34 member 1)
- KLHL24 (kelch like family member 24)
- SERPINI2 (serpin family I member 2)
- SLAMF8 (SLAM family member 8)
- APOM (apolipoprotein M)
- DNASE1L3 (deoxyribonuclease 1L3)
- IL20RA (interleukin 20 receptor subunit alpha)
- PPP1R2C (PPP1R2 family member C)
- MMP11 (matrix metallopeptidase 11)
- DAB2 (DAB adaptor protein 2)
- SAA3P (serum amyloid A3, pseudogene)
- SLC24A1 (solute carrier family 24 member 1)
- FBXL8 (F-box and leucine rich repeat protein 8)
- COL4A2 (collagen type IV alpha 2 chain)
- GABRB2 (gamma-aminobutyric acid type A receptor subunit beta2)
- MYOF (myoferlin)
- POPDC3 (popeye domain cAMP effector 3)
- PURG (purine rich element binding protein G)
- DCT (dopachrome tautomerase)
- MR1 (major histocompatibility complex, class I-related)
- FPR1 (formyl peptide receptor 1)
- NEURL1 (neuralized E3 ubiquitin protein ligase 1)
- GSPT1 (G1 to S phase transition 1)
- POLL (DNA polymerase lambda)
- GABRG2 (gamma-aminobutyric acid type A receptor subunit gamma2)
- KCNA5 (potassium voltage-gated channel subfamily A member 5)
- RPS4Y1 (ribosomal protein S4 Y-linked 1)
- MAP1A (microtubule associated protein 1A)
- RABEP2 (rabaptin, RAB GTPase binding effector protein 2)
- FUT6 (fucosyltransferase 6)
- TRD (T cell receptor delta locus)
- CD226 (CD226 molecule)
- KIF5A (kinesin family member 5A)
- ZNF446 (zinc finger protein 446)
- IFT27 (intraflagellar transport 27)
- RND2 (Rho family GTPase 2)
- IL17RC (interleukin 17 receptor C)
- UCP1 (uncoupling protein 1)
- GLB1L (galactosidase beta 1 like)
- CYLD (CYLD lysine 63 deubiquitinase)
- RXRB (retinoid X receptor beta)
- H6PD (hexose-6-phosphate dehydrogenase/glucose 1-dehydrogenase)
- GABARAPL1 (GABA type A receptor associated protein like 1)
- ASCL1 (achaete-scute family bHLH transcription factor 1)
- ELAVL2 (ELAV like RNA binding protein 2)
- B3GALT4 (beta-1,3-galactosyltransferase 4)
- CFAP69 (cilia and flagella associated protein 69)
- FLRT2 (fibronectin leucine rich transmembrane protein 2)
- UCHL1 (ubiquitin C-terminal hydrolase L1)
- NR2E3 (nuclear receptor subfamily 2 group E member 3)
- LTB4R (leukotriene B4 receptor)
- ATP6V0A4 (ATPase H+ transporting V0 subunit a4)
- PAPPA2 (pappalysin 2)
- PBXIP1 (PBX homeobox interacting protein 1)
- HNMT (histamine N-methyltransferase)
- MORC1 (MORC family CW-type zinc finger 1)
- ZNF639 (zinc finger protein 639)
- GAS1 (growth arrest specific 1)
- HGD (homogentisate 1,2-dioxygenase)
- SPHK2 (sphingosine kinase 2)
- ERO1B (endoplasmic reticulum oxidoreductase 1 beta)
- VEGFB (vascular endothelial growth factor B)
- DMP1 (dentin matrix acidic phosphoprotein 1)
- CRYBG2 (crystallin beta-gamma domain containing 2)
- SARM1 (sterile alpha and TIR motif containing 1)
- B3GNT4 (UDP-GlcNAc:betaGal beta-1,3-N-acetylglucosaminyltransferase 4)
- FSCN1 (fascin actin-bundling protein 1)
- IL16 (interleukin 16)
- PLEKHS1 (pleckstrin homology domain containing S1)
- TAF6L (TATA-box binding protein associated factor 6 like)
- ARHGAP24 (Rho GTPase activating protein 24)
- OR7A5 (olfactory receptor family 7 subfamily A member 5)
- CD5L (CD5 molecule like)
- COQ8A (coenzyme Q8A)
- TBC1D22B (TBC1 domain family member 22B)
- PRLH (prolactin releasing hormone)
- RUNX1T1 (RUNX1 partner transcriptional co-repressor 1)
- PRM1 (protamine 1)
- TNFRSF25 (TNF receptor superfamily member 25)
- CNTFR (ciliary neurotrophic factor receptor)
- CDKN1C (cyclin dependent kinase inhibitor 1C)
- LLGL1 (LLGL scribble cell polarity complex component 1)
- ZFP2 (ZFP2 zinc finger protein)
- EPHB1 (EPH receptor B1)
- CCT8L2 (chaperonin containing TCP1 subunit 8 like 2)
- GRIA3 (glutamate ionotropic receptor AMPA type subunit 3)

Decreased expression (99):
- SLC5A5 (solute carrier family 5 member 5)
- SLC38A12 (solute carrier family 38 member 12)
- CAPN15 (calpain 15)
- CEP72 (centrosomal protein 72)
- CUZD1 (CUB and zona pellucida like domains 1)
- GRWD1 (glutamate rich WD repeat containing 1)
- OCA2 (OCA2 melanosomal transmembrane protein)
- CLSPN (claspin)
- FLJ22184
- CLEC4E (C-type lectin domain family 4 member E)
- NFKBIL1 (NFKB inhibitor like 1)
- HEATR3 (HEAT repeat containing 3)
- ZNF574 (zinc finger protein 574)
- TNFRSF12A (TNF receptor superfamily member 12A)
- TRIM36 (tripartite motif containing 36)
- ZNF204P (zinc finger protein 204, pseudogene)
- CRY2 (cryptochrome circadian regulator 2)
- UPP1 (uridine phosphorylase 1)
- CBL (Cbl proto-oncogene)
- GAS2 (growth arrest specific 2)
- PIP5K1A (phosphatidylinositol-4-phosphate 5-kinase type 1 alpha)
- ADAP2 (ArfGAP with dual PH domains 2)
- URB2 (URB2 ribosome biogenesis homolog)
- CBX8 (chromobox 8)
- LIN7B (lin-7 cell polarity scaffold B)
- COPZ2 (coat protein complex I subunit zeta 2)
- EMSY (EMSY transcriptional repressor, BRCA2 interacting)
- ZNF532 (zinc finger protein 532)
- EPHA2 (EPH receptor A2)
- XAB2 (XPA binding protein 2)
- ZBTB44 (zinc finger and BTB domain containing 44)
- TRMU (tRNA mitochondrial 2-thiouridylase)
- PIGQ (phosphatidylinositol glycan anchor biosynthesis class Q)
- IFRD1 (interferon related developmental regulator 1)
- KREMEN2 (kringle containing transmembrane protein 2)
- LZTS3 (leucine zipper tumor suppressor family member 3)
- H4C1 (H4 clustered histone 1)
- ITGA3 (integrin subunit alpha 3)
- FAM120C (family with sequence similarity 120 member C)
- CLCF1 (cardiotrophin like cytokine factor 1)
- CLCN6 (Cl-/H+ antiporter 6)
- KCNK12 (potassium two pore domain channel subfamily K member 12)
- GAN (gigaxonin)
- TRMT2A (tRNA methyltransferase 2A)
- EFNA3 (ephrin A3)
- RRP9 (ribosomal RNA processing 9, U3 small nucleolar RNA binding protein)
- DNAJA4 (DnaJ heat shock protein family (Hsp40) member A4)
- ASPHD1 (aspartate beta-hydroxylase domain containing 1)
- CHST11 (carbohydrate sulfotransferase 11)
- SAYSD1 (SAYSVFN motif domain containing 1)
- POMT2 (protein O-mannosyltransferase 2)
- BAK1 (BCL2 antagonist/killer 1)
- MNX1 (motor neuron and pancreas homeobox 1)
- REM1 (RRAD and GEM like GTPase 1)
- SLIT2 (slit guidance ligand 2)
- GNG3 (G protein subunit gamma 3)
- CMKLR2 (chemerin chemokine-like receptor 2)
- CHAC1 (ChaC glutathione specific gamma-glutamylcyclotransferase 1)
- TICAM1 (TIR domain containing adaptor molecule 1)
- OVOL1 (ovo like transcriptional repressor 1)
- IPPK (inositol-pentakisphosphate 2-kinase)
- P2RY6 (pyrimidinergic receptor P2Y6)
- TBC1D19 (TBC1 domain family member 19)
- ALOX15 (arachidonate 15-lipoxygenase)
- CASP3 (caspase 3)
- NOL10 (nucleolar protein 10)
- NPIPB3 (nuclear pore complex interacting protein family member B3)
- MAFG (MAF bZIP transcription factor G)
- CD34 (CD34 molecule)
- GTF2A1 (general transcription factor IIA subunit 1)
- DDIT3 (DNA damage inducible transcript 3)
- FER (FER tyrosine kinase)
- S100A7 (S100 calcium binding protein A7)
- H1-3 (H1.3 linker histone, cluster member)
- MPP3 (MAGUK p55 scaffold protein 3)
- AFF4 (ALF transcription elongation factor 4)
- IL12RB1 (interleukin 12 receptor subunit beta 1)
- SLC22A14 (solute carrier family 22 member 14)
- RFXAP (regulatory factor X associated protein)
- USB1 (U6 snRNA biogenesis phosphodiesterase 1)
- QPCTL (glutaminyl-peptide cyclotransferase like)
- CRLF1 (cytokine receptor like factor 1)
- GMPR (guanosine monophosphate reductase)
- PDK1 (pyruvate dehydrogenase kinase 1)
- RAB3D (RAB3D, member RAS oncogene family)
- GNA15 (G protein subunit alpha 15)
- LINC03124 (long independently transcribed non-coding RNA 3124)
- SYNC (syncoilin, intermediate filament protein)
- GEMIN8 (gem nuclear organelle associated protein 8)
- LONRF3 (LON peptidase N-terminal domain and ring finger 3)
- GCNT2 (glucosaminyl (N-acetyl) transferase 2 (I blood group))
- IFNGR2 (interferon gamma receptor 2)
- PARP12 (poly(ADP-ribose) polymerase family member 12)
- MINDY3 (MINDY lysine 48 deubiquitinase 3)
- BTF3P11 (basic transcription factor 3 pseudogene 11)
- TMEM120B (transmembrane protein 120B)
- CCNJ (cyclin J)
- RNF2 (ring finger protein 2)
- AEN (apoptosis enhancing nuclease)

Gene list: latamoxef-5609
